Organism: Homo sapiens
Source: Enrichr library LINCS L1000 Chem Pert
Set type: genes differentially expressed after treatment with a drug or compound
Resource: https://clue.io/

Up-regulated or higher (103):
- TCF3 (transcription factor 3)
- FRMPD1 (FERM and PDZ domain containing 1)
- KCNQ1 (potassium voltage-gated channel subfamily Q member 1)
- CTNNAL1 (catenin alpha like 1)
- PLCE1 (phospholipase C epsilon 1)
- NOS2 (nitric oxide synthase 2)
- PAX4 (paired box 4)
- NUDT7 (nudix hydrolase 7)
- TGM2 (transglutaminase 2)
- SRC (SRC proto-oncogene, non-receptor tyrosine kinase)
- CCND1 (cyclin D1)
- KIF1B (kinesin family member 1B)
- HNRNPF (heterogeneous nuclear ribonucleoprotein F)
- ADCY9 (adenylate cyclase 9)
- IREB2 (iron responsive element binding protein 2)
- IFT122 (intraflagellar transport 122)
- CRYGB (crystallin gamma B)
- CRYGC (crystallin gamma C)
- PATJ (PATJ crumbs cell polarity complex component)
- RETREG2 (reticulophagy regulator family member 2)
- PLSCR2 (phospholipid scramblase 2)
- HNRNPDL (heterogeneous nuclear ribonucleoprotein D like)
- IQSEC3 (IQ motif and Sec7 domain ArfGEF 3)
- PPIA (peptidylprolyl isomerase A)
- PRPF18 (pre-mRNA processing factor 18)
- HUS1 (HUS1 checkpoint clamp component)
- NPHS1 (NPHS1 adhesion molecule, nephrin)
- WFDC8 (WAP four-disulfide core domain 8)
- INPP5B (inositol polyphosphate-5-phosphatase B)
- MAPRE3 (microtubule associated protein RP/EB family member 3)
- PSMD10 (proteasome 26S subunit, non-ATPase 10)
- STUM (stum, mechanosensory transduction mediator homolog)
- CCDC7 (coiled-coil domain containing 7)
- LINC00115 (long independently transcribed non-coding RNA 115)
- ITPK1 (inositol-tetrakisphosphate 1-kinase)
- IFI44L (interferon induced protein 44 like)
- PRNP (prion protein (Kanno blood group))
- RREB1 (ras responsive element binding protein 1)
- RAP2A (RAP2A, member of RAS oncogene family)
- SYNRG (synergin gamma)
- CLCNKB (chloride voltage-gated channel Kb)
- HAVCR1 (hepatitis A virus cellular receptor 1)
- PPFIBP2 (PPFIB scaffold protein 2)
- PRAMEF11 (PRAME family member 11)
- RAB5A (RAB5A, member RAS oncogene family)
- APAF1 (apoptotic peptidase activating factor 1)
- PLXNB2 (plexin B2)
- B3GNT1
- ADGRG1 (adhesion G protein-coupled receptor G1)
- OGT (O-linked N-acetylglucosamine (GlcNAc) transferase)
- RFPL2 (ret finger protein like 2)
- SLC38A7 (solute carrier family 38 member 7)
- TBC1D1 (TBC1 domain family member 1)
- KDM6A (lysine demethylase 6A)
- PRKX (protein kinase cAMP-dependent X-linked catalytic subunit)
- PTMA (prothymosin alpha)
- DPF2 (double PHD fingers 2)
- COPZ1 (coat protein complex I subunit zeta 1)
- KAZN (kazrin, periplakin interacting protein)
- IGF2R (insulin like growth factor 2 receptor)
- KCNJ12 (potassium inwardly rectifying channel subfamily J member 12)
- TANK (TRAF family member associated NFKB activator)
- CPD (carboxypeptidase D)
- IL16 (interleukin 16)
- NOX1 (NADPH oxidase 1)
- GPRASP3 (G protein-coupled receptor associated sorting protein family member 3)
- ZBTB24 (zinc finger and BTB domain containing 24)
- IGFALS (insulin like growth factor binding protein acid labile subunit)
- CDKL3 (cyclin dependent kinase like 3)
- CTSE (cathepsin E)
- DIMT1 (DIM1 rRNA methyltransferase and ribosome maturation factor)
- KLK13 (kallikrein related peptidase 13)
- GNA15 (G protein subunit alpha 15)
- PTN (pleiotrophin)
- GTF2H2B (general transcription factor IIH subunit 2B (pseudogene))
- MEAK7 (MTOR associated protein MEAK7)
- WSB1 (WD repeat and SOCS box containing 1)
- AHCYL2 (adenosylhomocysteinase like 2)
- KCNF1 (potassium voltage-gated channel modifier subfamily F member 1)
- BCKDHB (branched chain keto acid dehydrogenase E1 subunit beta)
- MSX1 (msh homeobox 1)
- ADAM17 (ADAM metallopeptidase domain 17)
- NPEPL1 (aminopeptidase like 1)
- ARHGAP19 (Rho GTPase activating protein 19)
- NPAS1 (neuronal PAS domain protein 1)
- PMVK (phosphomevalonate kinase)
- COLGALT2 (collagen beta(1-O)galactosyltransferase 2)
- ADRA1A (adrenoceptor alpha 1A)
- IRF1 (interferon regulatory factor 1)
- PDGFRA (platelet derived growth factor receptor alpha)
- NQO2 (N-ribosyldihydronicotinamide:quinone dehydrogenase 2)
- RPA1 (replication protein A1)
- PTPN21 (protein tyrosine phosphatase non-receptor type 21)
- CRYGA (crystallin gamma A)
- SPIDR (scaffold protein involved in DNA repair)
- BCL6 (BCL6 transcription repressor)
- REEP4 (receptor accessory protein 4)
- PRR16 (proline rich 16)
- COCH (cochlin)
- ACAA2 (acetyl-CoA acyltransferase 2)
- HSPG2 (heparan sulfate proteoglycan 2)
- NPHS2 (NPHS2 stomatin family member, podocin)
- TG (thyroglobulin)

Down-regulated or lower (123):
- ABCA5 (ATP binding cassette subfamily A member 5)
- ABCA6 (ATP binding cassette subfamily A member 6)
- ADAM22 (ADAM metallopeptidase domain 22)
- ADH7 (alcohol dehydrogenase 7 (class IV), mu or sigma polypeptide)
- AFM (afamin)
- AICDA (activation induced cytidine deaminase)
- AIPL1 (AIP like 1 HSP90 co-chaperone)
- ALX3 (ALX homeobox 3)
- AMDHD2 (amidohydrolase domain containing 2)
- ANGPTL2 (angiopoietin like 2)
- ANO10 (anoctamin 10)
- APIP (APAF1 interacting protein)
- ARID5B (AT-rich interaction domain 5B)
- ARSL (arylsulfatase L)
- ATP2B4 (ATPase plasma membrane Ca2+ transporting 4)
- ATP6V0A1 (ATPase H+ transporting V0 subunit a1)
- BABAM2 (BRISC and BRCA1 A complex member 2)
- BID (BH3 interacting domain death agonist)
- BNIP3L (BCL2 interacting protein 3 like)
- BOP1 (BOP1 ribosomal biogenesis factor)
- CACNB1 (calcium voltage-gated channel auxiliary subunit beta 1)
- CACNG5 (calcium voltage-gated channel auxiliary subunit gamma 5)
- CARMIL1 (capping protein regulator and myosin 1 linker 1)
- CASP2 (caspase 2)
- CASP3 (caspase 3)
- CBFB (core-binding factor subunit beta)
- CCHCR1 (coiled-coil alpha-helical rod protein 1)
- CCL5 (C-C motif chemokine ligand 5)
- CCN2 (cellular communication network factor 2)
- CCR9 (C-C motif chemokine receptor 9)
- CDC25B (cell division cycle 25B)
- CENPC (centromere protein C)
- CEP135 (centrosomal protein 135)
- CEP83 (centrosomal protein 83)
- CHD7 (chromodomain helicase DNA binding protein 7)
- CNOT4 (CCR4-NOT transcription complex subunit 4)
- COPS7A (COP9 signalosome subunit 7A)
- CSH1 (chorionic somatomammotropin hormone 1)
- CTRL (chymotrypsin like)
- CXCR1 (C-X-C motif chemokine receptor 1)
- CYP2A7 (cytochrome P450 family 2 subfamily A member 7)
- DDX3X (DEAD-box helicase 3 X-linked)
- DDX4 (DEAD-box helicase 4)
- DEPDC5 (DEP domain containing 5, GATOR1 subcomplex subunit)
- DHRS11 (dehydrogenase/reductase 11)
- DNAJA3 (DnaJ heat shock protein family (Hsp40) member A3)
- DNAL4 (dynein axonemal light chain 4)
- DRAM1 (DNA damage regulated autophagy modulator 1)
- DYRK1B (dual specificity tyrosine phosphorylation regulated kinase 1B)
- EDDM3A (epididymal protein 3A)
- EDNRB (endothelin receptor type B)
- EED (embryonic ectoderm development)
- EGFR (epidermal growth factor receptor)
- EHMT1 (euchromatic histone lysine methyltransferase 1)
- EIF2D (eukaryotic translation initiation factor 2D)
- EML3 (EMAP like 3)
- ESRRA (estrogen related receptor alpha)
- EVL (Enah/Vasp-like)
- EXO5 (exonuclease 5)
- EZH1 (enhancer of zeste 1 polycomb repressive complex 2 subunit)
- FASTKD2 (FASTK mitochondrial RNA regulator 2)
- FBXL12 (F-box and leucine rich repeat protein 12)
- GJB1 (gap junction protein beta 1)
- GP2 (glycoprotein 2)
- GYPA (glycophorin A (MNS blood group))
- HADHB (hydroxyacyl-CoA dehydrogenase trifunctional multienzyme complex subunit beta)
- HBS1L (HBS1 like translational GTPase)
- HCG4B (HLA complex group 4B)
- HEBP1 (heme binding protein 1)
- HEG1 (heart development protein with EGF like domains 1)
- HFE (homeostatic iron regulator)
- HLTF (helicase like transcription factor)
- HOMER2 (homer scaffold protein 2)
- HSD17B11 (hydroxysteroid 17-beta dehydrogenase 11)
- HSPH1 (heat shock protein family H (Hsp110) member 1)
- IGFBP1 (insulin like growth factor binding protein 1)
- IGHM (immunoglobulin heavy constant mu)
- IPO13 (importin 13)
- ISOC1 (isochorismatase domain containing 1)
- JMJD6 (jumonji domain containing 6, arginine demethylase and lysine hydroxylase)
- JPT2 (Jupiter microtubule associated homolog 2)
- KAT6A (lysine acetyltransferase 6A)
- KDM3A (lysine demethylase 3A)
- KIF14 (kinesin family member 14)
- LIPA (lipase A, lysosomal acid type)
- LYRM1 (LYR motif containing 1)
- MAP3K4 (mitogen-activated protein kinase kinase kinase 4)
- MAPKAPK2 (MAPK activated protein kinase 2)
- MELK (maternal embryonic leucine zipper kinase)
- NMT1 (N-myristoyltransferase 1)
- NNT (nicotinamide nucleotide transhydrogenase)
- OXA1L (OXA1L mitochondrial inner membrane insertase)
- POLR1HASP (POLR1H antisense, pseudogene)
- PPP1R17 (protein phosphatase 1 regulatory subunit 17)
- PRKCQ (protein kinase C theta)
- PSIP1 (PC4 and SRSF1 interacting protein 1)
- PSMD9 (proteasome 26S subunit, non-ATPase 9)
- PTK2B (protein tyrosine kinase 2 beta)
- RECK (reversion inducing cysteine rich protein with kazal motifs)
- REG1CP (regenerating family member 1 gamma, pseudogene)
- SH3BP5 (SH3 domain binding protein 5)
- SLC25A14 (solute carrier family 25 member 14)
- SMNDC1 (survival motor neuron domain containing 1)
- SQOR (sulfide quinone oxidoreductase)
- STAT5B (signal transducer and activator of transcription 5B)
- TP53BP1 (tumor protein p53 binding protein 1)
- TWF2 (twinfilin actin binding protein 2)
- ZNF586 (zinc finger protein 586)
- ZNF783 (zinc finger protein 783)
- ZNF839 (zinc finger protein 839)
- ZNF84 (zinc finger protein 84)
- ZNF862 (zinc finger protein 862)
- ZNF93 (zinc finger protein 93)
- ZNHIT1 (zinc finger HIT-type containing 1)
- ZNHIT2 (zinc finger HIT-type containing 2)
- ZNHIT6 (zinc finger HIT-type containing 6)
- ZNRF4 (zinc and ring finger 4)
- ZP2 (zona pellucida glycoprotein 2)
- ZPBP (zona pellucida binding protein)
- ZRSR2 (zinc finger CCCH-type, RNA binding motif and serine/arginine rich 2)
- ZSCAN12 (zinc finger and SCAN domain containing 12)
- ZSCAN16 (zinc finger and SCAN domain containing 16)
- ZYX (zyxin)

Set: CPC005 HA1E 6H-mitoxantrone dihydrochloride-10.0
